# Carbidopa (monohydrate)_MIA PaCa-2

Organism: Homo sapiens
Source: Harmonizome dataset Tahoe Therapeutics Tahoe 100M Perturbation Atlas
Set type: drug perturbation
Association: gene-drug perturbation associations by differential expression of gene following drug perturbation
Measurement: gene expression by RNA-seq

Carbidopa (monohydrate) perturbation in MIA PaCa-2 cell line (Tahoe Therapeutics)

Increased expression (100):
DLG1, TSC22D1, SEMA3A, RASSF8, IMMP2L, SLC38A2, IL1RAPL1, GBE1, EHBP1, CD44, GPRC5A, RIGI, HIVEP3, TANC2, ADGRG6, RAD51B, EPHA4, DPYD, DST, EFNA5, PSD3, SRGAP1, ANKIB1, VIM, GNGT1,
MBNL2, CADM2, CFAP299, GCNT2, DDX60L, PTK2, NFAT5, ZDHHC14, UBE2E3, SPATS2L, PIAS2, RNF213, FNIP1, IFIT2, WARS1, PARP14, EXOC4, ADAM10, VCL, TMEM123, ANKRD12, TBC1D5, RBM25, SMYD3, EIF2AK2,
CDK6, PGAP1, TTC28, DOCK11, THOC2, ZMYND8, ARHGAP12, CHD9, SMCHD1, EPB41, DDX17, CCDC91, COL5A2, TNS3, ANKRD17, PHLDB2, ZNF148, STXBP5, ZC3HAV1, ITGB4, LRRC49, FNDC3B, VEGFC, LPP, TRERF1,
ATRX, SERPINA3, BRINP3, PDGFC, RUNX1, NF1, ATM, CALD1, TOP1, DPH6, CDK19, PLEKHA4, SETD5, PNPT1, MBD5, PTPRF, BABAM2, PMP22, CD109, RTTN, ESYT2, CFDP1, TMCC1, AKAP9, N4BP2L2

Decreased expression (100):
- GAPDH (glyceraldehyde-3-phosphate dehydrogenase)
- MT2A (metallothionein 2A)
- TM4SF1 (transmembrane 4 L six family member 1)
- ERRFI1 (ERBB receptor feedback inhibitor 1)
- TXNRD1 (thioredoxin reductase 1)
- HSP90B1 (heat shock protein 90 beta family member 1)
- SPAG9 (sperm associated antigen 9)
- TMSB10 (thymosin beta 10)
- FTL (ferritin light chain)
- LOC112694756 (uncharaterized LOC112694756)
- TPT1 (tumor protein, translationally-controlled 1)
- RPS2 (ribosomal protein S2)
- EZR (ezrin)
- HSPA8 (heat shock protein family A (Hsp70) member 8)
- EEF2 (eukaryotic translation elongation factor 2)
- NPM1 (nucleophosmin 1)
- RPL12 (ribosomal protein L12)
- LDHA (lactate dehydrogenase A)
- HSPA9 (heat shock protein family A (Hsp70) member 9)
- RPS6 (ribosomal protein S6)
- MT1E (metallothionein 1E)
- MACF1 (microtubule actin crosslinking factor 1)
- POTEF (POTE ankyrin domain family member F)
- UBC (ubiquitin C)
- MT1X (metallothionein 1X)
- RPS8 (ribosomal protein S8)
- RPL26 (ribosomal protein L26)
- RPS19 (ribosomal protein S19)
- ITGB1 (integrin subunit beta 1)
- ERO1A (endoplasmic reticulum oxidoreductase 1 alpha)
- BNIP3L (BCL2 interacting protein 3 like)
- KMT2E (lysine methyltransferase 2E (inactive))
- SCD (stearoyl-CoA desaturase)
- EMP1 (epithelial membrane protein 1)
- BRD2 (bromodomain containing 2)
- HOOK2 (hook microtubule tethering protein 2)
- EIF1 (eukaryotic translation initiation factor 1)
- MAP1LC3B (microtubule associated protein 1 light chain 3 beta)
- JUN (Jun proto-oncogene, AP-1 transcription factor subunit)
- KPNA4 (karyopherin subunit alpha 4)
- EEF1A1 (eukaryotic translation elongation factor 1 alpha 1)
- ZEB1 (zinc finger E-box binding homeobox 1)
- NAMPT (nicotinamide phosphoribosyltransferase)
- ACTG1 (actin gamma 1)
- RPS12 (ribosomal protein S12)
- FTH1 (ferritin heavy chain 1)
- HSPA5 (heat shock protein family A (Hsp70) member 5)
- ANXA1 (annexin A1)
- RACK1 (receptor for activated C kinase 1)
- RPL36 (ribosomal protein L36)
- KDM3A (lysine demethylase 3A)
- HMGA1 (high mobility group AT-hook 1)
- EREG (epiregulin)
- CLTC (clathrin heavy chain)
- ASAP1 (ArfGAP with SH3 domain, ankyrin repeat and PH domain 1)
- UPP1 (uridine phosphorylase 1)
- SPTAN1 (spectrin alpha, non-erythrocytic 1)
- RPL11 (ribosomal protein L11)
- RPL38 (ribosomal protein L38)
- MCL1 (MCL1 apoptosis regulator, BCL2 family member)
- YBX3 (Y-box binding protein 3)
- S100A6 (S100 calcium binding protein A6)
- MYH9 (myosin heavy chain 9)
- USP34 (ubiquitin specific peptidase 34)
- TSC22D2 (TSC22 domain family member 2)
- RPS18 (ribosomal protein S18)
- NUP58 (nucleoporin 58)
- TNFRSF10D (TNF receptor superfamily member 10d)
- MKI67 (marker of proliferation Ki-67)
- EIF4A1 (eukaryotic translation initiation factor 4A1)
- EGR1 (early growth response 1)
- PTPN12 (protein tyrosine phosphatase non-receptor type 12)
- RAB7A (RAB7A, member RAS oncogene family)
- RPLP0 (ribosomal protein lateral stalk subunit P0)
- RPL37 (ribosomal protein L37)
- ZSWIM6 (zinc finger SWIM-type containing 6)
- RPL3 (ribosomal protein L3)
- YWHAQ (tyrosine 3-monooxygenase/tryptophan 5-monooxygenase activation protein theta)
- PRDX1 (peroxiredoxin 1)
- RPS23 (ribosomal protein S23)
- RPL23 (ribosomal protein L23)
- RPS27 (ribosomal protein S27)
- S100A10 (S100 calcium binding protein A10)
- SPRY4 (sprouty RTK signaling antagonist 4)
- RPS3 (ribosomal protein S3)
- PTP4A2 (protein tyrosine phosphatase 4A2)
- RPL31 (ribosomal protein L31)
- DDX5 (DEAD-box helicase 5)
- RPS13 (ribosomal protein S13)
- P4HB (prolyl 4-hydroxylase subunit beta)
- RPL19 (ribosomal protein L19)
- RPL28 (ribosomal protein L28)
- RPL7 (ribosomal protein L7)
- RPLP2 (ribosomal protein lateral stalk subunit P2)
- RPL36A (ribosomal protein L36a)
- ARRDC3 (arrestin domain containing 3)
- CSNK1A1 (casein kinase 1 alpha 1)
- RPS5 (ribosomal protein S5)
- CENPF (centromere protein F)
- HPCAL1 (hippocalcin like 1)
